Organism: Homo sapiens
Source: Enrichr library LINCS L1000 Chem Pert
Set type: genes differentially expressed after treatment with a drug or compound
Resource: https://clue.io/

Up-regulated or higher (24):
- ADH5 (alcohol dehydrogenase 5 (class III), chi polypeptide)
- AK2 (adenylate kinase 2)
- AKR7A3 (aldo-keto reductase family 7 member A3)
- AMDHD2 (amidohydrolase domain containing 2)
- ASMTL (acetylserotonin O-methyltransferase like)
- ATN1 (atrophin 1)
- ATXN1 (ataxin 1)
- BBS9 (Bardet-Biedl syndrome 9)
- CA3 (carbonic anhydrase 3)
- CD47 (CD47 molecule)
- CRYZ (crystallin zeta)
- CYP2E1 (cytochrome P450 family 2 subfamily E member 1)
- ELP4 (elongator acetyltransferase complex subunit 4)
- FRS2 (fibroblast growth factor receptor substrate 2)
- GOLGA2 (golgin A2)
- INTS9 (integrator complex subunit 9)
- ISYNA1 (inositol-3-phosphate synthase 1)
- MGRN1 (mahogunin ring finger 1)
- MISP (mitotic spindle positioning)
- MRPL15 (mitochondrial ribosomal protein L15)
- NR3C1 (nuclear receptor subfamily 3 group C member 1)
- PROS1 (protein S)
- ZNF10 (zinc finger protein 10)
- ZNF33B (zinc finger protein 33B)

Down-regulated or lower (22):
CD7, BTD, ATG9A, TIMM17B, APC2, ATP6V0A1, RPL18, DLEC1, NQO2, RREB1, C2CD2, ANXA2P2, FCAR, IFNA2, BTN3A1, CREB3L1, RFPL2, BAD, CD86, LSR, GFI1B, CNOT4

Set: CPC013 MCF7 24H-BRD-K46558254-10.0
